# Aminoglutethimide-350 mg/kg in CMC-Rat-Liver-1d

Organism: Rattus norvegicus
Source: Enrichr library DrugMatrix
Set type: genes differentially expressed in rat or human cells and tissues after a compound
Resource: https://ntp.niehs.nih.gov/drugmatrix/

Up-regulated or higher (307):
Timm23, Slc22a1, Psmb10, Gsr, Gclm, Ccs, Emc10, Rnh1, Ugt2b15, Masp2, Grp, Dusp3, Hspa8, Akr1d1, Stard10, Cbs, Cacybp, Usp18, Insig2, Ube2l6, Taldo1, Hpn, Yars1, Hmga2, Srm,
Stat1, Ndfip1, Mrps23, Ephx1, Apoa1, Slc25a10, Ugp2, Psma5, Sdcbp, Kars1, Psmb7, Cops4, Glod5, Cxcl9, Grhpr, Hikeshi, Hrg, Cyp7a1, Ap2m1, Nptxr, Cox19, Cavin3, Tfam, Reep6, Mrps30,
Prps1, Irf9, Inmt, Gclc, Tuba1b, Exosc4, Mif, Ppcs, Wdr83os, Tpsb2, Xpo1, Rack1, Slc38a3, Rnf139, Rnf114, Cops6, Eef2, Dynll2, Ghdc, Zwint, Ak3, Uggt1, Gadd45a, Ran, Pabir1,
Pdia3, Npm1, Eci3, Psme1, Psmd4, Mrto4, Usp5, Clu, Psmd13, Cyp2e1, Mrps18b, Nr1h3, Alas1, Abcc2, Mogs, Akr7a3, Sars1, Gstm1, Gsta3, Slc48a1, Cyp2c22, Icam1, Fech, Fkbp1a, Tpt1, G0s2,
Pnpla2, Hmox1, Apoe, Slc27a2, Tbce, Herpud1, Acadvl, Psmc5, Kcna2, Rab5if, Tfrc, Fmo5, Cope, Ces1c, Akt1, Sccpdh, Cyp3a23-3a1, Slc3a2, Tmem205, Selenbp1, Cpt2, Creg1, Vps51, Hmgcr, Ctsd,
Ppm1b, Plaa, Ppp1cb, Eif5, Psmc1, Ugdh, Nudt7, Psma2, RGD1564906, Gsta2, Psme4, Ppp4r3a, Tsku, Cox5a, Pgk1, Shmt2, Psma6, Hsd17b2, Plpp2, Ces1e, Copb2, Bcap31, Slc22a18, Urah, Abcc3,
Acsm2, Psmb3, Sod1, Pef1, Srxn1, Pold4, Psmb2, Usp14, Pcbp1, Irf7, Rex1bd, RGD1563521, Psmc2, Exosc5, Cycs, Sdf2l1, Acox1, Ipo4, Mmp2, Hspa5, Slc25a3, Me1, Hnrnpf, Mal2, Osgin1,
Scn4a, C1qbp, Hspb8, Pecr, Psma1, Spp2, Sumf2, Stat3, Psmd9, Vdac3, Ggh, Psmd2, Atp5f1d, Sephs1, Rheb, Rpl12, Suclg1, Gpx2, Ubqln1, Cltc, Adora3, Ywhah, Srsf5, Nlgn2, Tacr1,
UGT1A6, Slc38a2, Asns, Dlat, Rpl23, Pacc1, Popdc2, Lamtor1, Ptpn21, Lrpprc, Stip1, Mrpl17, Psmd11, Rpsa, LOC120102456, Enpp2, Pgam1, Nploc4, Stbd1, Mrpl14, Ccdc47, Cpn1, Ppp2r1b, Cyp2c6, Rexo2,
Shfl, Tat, Adi1, Gars1, Cfl1, Psmc4, Asgr1, Hnrnpa1, Hspe1, Psme2, Dstn, Irak1, Sephs2, Pon1, Glyatl2, Acy1, Rbis, Akr1a1, Tmem97, Oas1k, Hsd3b7, Timm13, Pdia4, Eif4ebp1, Abcb6,
Nqo1, Churc1, Prdx1, Vdac2, Sod2, Esd, Psma4, Aox1, Tmem41a, Smad5, Prelid1, Vps26a, Dus1l, Rpl10, Dohh, Afg3l2, Marchf6, Pdlim1, Pbld1, Slc25a20, Rad23b, Acaa1b, Lgals8, Pgrmc1, Ninj1,
Cd63, Ebpl, Bkgd, Ppp2ca, Cyp3a9, Gc, Katnbl1, C4bpa, Orm1, Psmd3, Cidea, Psmd6, Akr1c14, Cyp3a18, Tubb4b, Ttn, Psat1, Paics, P4hb, Psmd5, Hadhb, Fgb, Mag, Hprt1, Tcp1,
Hmgn1, Xylb, Gstt3, Cyb5a, Inhbe, Rmnd1

Down-regulated or lower (293):
Slco2b1 Bckdhb Cyp51 Plbd2 HSD3B Cela1 Serpind1 Cisd1 Hsd17b6 Os9 Lmbrd1 Yipf1 Rnf128 Sert1 Ebp Aadat Pklr Glul Mtarc1 Lcat C3 Slc37a4 Uqcrh Rdh11 Adh1c
Atp1b1 Selenof Apoa5 Ccl6 Rbp1 Pgap6 Fabp7 Rps8 Mat2b Slc22a7 F10 Lrp1 Plpp3 Ctsh Rida Mrpl16 Ldha Ephx2 Dgat2 Ndufb11 Map2k5 Gusb Mtarc2 Plg Stt3b
Pex5 Cxxc5 Erlin1 Tgoln2 Lias Nrep Pkdcc Cmpk1 Lipc Rps11 Ndufa3 Naxd Hsbp1 Fads2 Hadh Asgr2 Cfi Nt5e Mrps12 Apoa2 Khk Atp5mc3 Rab17 Sec11a Acadl
Cp Serpina3n Pttg1ip Zfand6 Fabp1 Ankrd13c Dio1 Depp1 Rarres2 Cpb2 Isca2 Adtrp Abcb11 Stac3 Gbe1 Hsd17b10 Papss2 Napa Acly Pfkfb1 Cyp2a2 Tbca Pah Ftcd Amacr
Hacl1 Tspan12 Msrb1 Cdh1 Comt Hdip1 Smpd1 Sdhb Pccb Rab11a Ibsp Dcxr Acsl1 Pxmp2 Tst Prph Cth Itih4 Gckr Rnls Mgat4b Carhsp1 Atp5f1a Kynu Ndufb5
Slc25a30 Sult1a1 Tram1 Serpina3c Gldc Ang Sult2a1 Zfp36l1 Pmvk Mgmt Mtch2 Etfb Rcl1 Crem Trap1 Txnip Csrp1 Acad8 C9 Ldhal1 Alb C13h1orf115 Hao2 Arhgef19 Rps10
Tnfrsf9 Rps17 Anapc11 Rab29 Acadm Srd5a1 Pnp Rpl39 Clp1 Sec23b Nfib Hnrnpm Rnaset2 Lamtor2 Macrod1 RT1-Da Rps6 Pts Rmnd5a Apoc1 Dab2ip Selenop Ahcy Prkd3 Lhpp
Gnmt Csad Aadac Ndufv2 Pck1 Prdx4 Rnase4 Aldh6a1 Nit2 Echs1 Fkbp11 Itih3 Akap4 Acaa2 Azgp1 Txn1 Dpyd Stmp1 Calm2 G6pc1 Ttc13 Serpina11 Acsl4 Dnase1l3 Pnrc1
Pfdn5 Echdc2 Smim14 RGD1565889 Mgst1 Htra1 Cdo1 Reln Ehhadh Pitpnb Scp2 Slc19a2 Spcs3 Vegfa Nsdhl Acat1 Tsc22d1 Ccdc126 Amfr Nrbp2 Alcam Baat Acox2 Egfr Nr1h4
Tmem256 Cd74 Tm9sf2 Ndufb8 LOC120101643 Cd302 Aldh3a2 Vkorc1 Serping1 St3gal6 RGD1565157 Mcee Cops9 Abca8a Prodh2 Fasn Pemt Tmed7 Wfdc2 Tprg1l Sdc2 Slc10a1 Prodh1 Dpys Washc3
Rpl32 Col4a1 Sc5d Lman1 Flna Cyp1a2 Serpina3m Fmc1 Serpina10 Cox7b Cxcl12 Rpl6 Adhfe1 Tmem176a Clpx Ndufa5 Avpr1a Slc66a2 Trpm7 Tm4sf4 Sub1 Mpc1 Otc Acss2 Sult1e1
Cyp4f6 Sparc Clk4 Gk Ppp1r3c Eef1b2 Ca3 Wbp1l Fahd2a Cdc50a Abcc6 SULT1C1 Cstb Yrdc Fmo1 Fcna Fetub Atp5f1c
